Gene set: Pitavastatin (Calcium)_NCI-H23
Species: Homo sapiens
Database: Harmonizome dataset Tahoe Therapeutics Tahoe 100M Perturbation Atlas
Description: Pitavastatin (Calcium) perturbation in NCI-H23 cell line (Tahoe Therapeutics)
Set type: drug perturbation
Association: gene-drug perturbation associations by differential expression of gene following drug perturbation
Measurement: gene expression by RNA-seq

Increased expression (100):
- GAPDH (glyceraldehyde-3-phosphate dehydrogenase)
- TXNRD1 (thioredoxin reductase 1)
- HSP90AB1 (heat shock protein 90 alpha family class B member 1)
- CLIP1 (CAP-Gly domain containing linker protein 1)
- CREB5 (cAMP responsive element binding protein 5)
- RTN4 (reticulon 4)
- VIM (vimentin)
- SPAG9 (sperm associated antigen 9)
- EZR (ezrin)
- ATXN1 (ataxin 1)
- PABPC1 (poly(A) binding protein cytoplasmic 1)
- MAP7 (microtubule associated protein 7)
- RB1CC1 (RB1 inducible coiled-coil 1)
- HSPB1 (heat shock protein family B (small) member 1)
- RHOB (ras homolog family member B)
- RHOA (ras homolog family member A)
- HSPA8 (heat shock protein family A (Hsp70) member 8)
- JMJD1C (jumonji domain containing 1C)
- CD55 (CD55 molecule (Cromer blood group))
- RHOQ (ras homolog family member Q)
- ERC1 (ELKS/RAB6-interacting/CAST family member 1)
- EIF2AK3 (eukaryotic translation initiation factor 2 alpha kinase 3)
- UBE2H (ubiquitin conjugating enzyme E2 H)
- DUSP16 (dual specificity phosphatase 16)
- CSDE1 (cold shock domain containing E1)
- HSPD1 (heat shock protein family D (Hsp60) member 1)
- KMT2C (lysine methyltransferase 2C)
- EXOC6B (exocyst complex component 6B)
- ANXA5 (annexin A5)
- NRAS (NRAS proto-oncogene, GTPase)
- ATP1B3 (ATPase Na+/K+ transporting subunit beta 3)
- KMT2A (lysine methyltransferase 2A)
- ITPRID2 (ITPR interacting domain containing 2)
- ADAM17 (ADAM metallopeptidase domain 17)
- COL4A5 (collagen type IV alpha 5 chain)
- ATP2B4 (ATPase plasma membrane Ca2+ transporting 4)
- ENAH (ENAH actin regulator)
- NPEPPS (aminopeptidase puromycin sensitive)
- IQGAP3 (IQ motif containing GTPase activating protein 3)
- MAP4 (microtubule associated protein 4)
- SERINC3 (serine incorporator 3)
- RABGEF1 (RAB guanine nucleotide exchange factor 1)
- ADAM9 (ADAM metallopeptidase domain 9)
- UBC (ubiquitin C)
- TPI1 (triosephosphate isomerase 1)
- FKBP4 (FKBP prolyl isomerase 4)
- HSPA5 (heat shock protein family A (Hsp70) member 5)
- CTNNA1 (catenin alpha 1)
- KPNA1 (karyopherin subunit alpha 1)
- ESYT2 (extended synaptotagmin 2)
- PPM1L (protein phosphatase, Mg2+/Mn2+ dependent 1L)
- IQGAP1 (IQ motif containing GTPase activating protein 1)
- ENO1 (enolase 1)
- CLU (clusterin)
- RANBP2 (RAN binding protein 2)
- NCKAP1 (NCK associated protein 1)
- HSPA1A (heat shock protein family A (Hsp70) member 1A)
- CHD1 (chromodomain helicase DNA binding protein 1)
- SRPK2 (SRSF protein kinase 2)
- FBXL2 (F-box and leucine rich repeat protein 2)
- GPRC5A (G protein-coupled receptor class C group 5 member A)
- KCTD20 (potassium channel tetramerization domain containing 20)
- S100A10 (S100 calcium binding protein A10)
- NCOA6 (nuclear receptor coactivator 6)
- KLF7 (KLF transcription factor 7)
- CEP70 (centrosomal protein 70)
- ZBTB10 (zinc finger and BTB domain containing 10)
- DAAM1 (dishevelled associated activator of morphogenesis 1)
- KCMF1 (potassium channel modulatory factor 1)
- TMEM41B (transmembrane protein 41B)
- ACTR2 (actin related protein 2)
- MYO5A (myosin VA)
- SNRNP200 (small nuclear ribonucleoprotein U5 subunit 200)
- RHOF (ras homolog family member F, filopodia associated)
- ANKIB1 (ankyrin repeat and IBR domain containing 1)
- YWHAG (tyrosine 3-monooxygenase/tryptophan 5-monooxygenase activation protein gamma)
- ANXA1 (annexin A1)
- ERGIC3 (ERGIC and golgi 3)
- RPL3 (ribosomal protein L3)
- MEF2A (myocyte enhancer factor 2A)
- EIF1 (eukaryotic translation initiation factor 1)
- KIF5B (kinesin family member 5B)
- SDC4 (syndecan 4)
- RAB10 (RAB10, member RAS oncogene family)
- MKRN1 (makorin ring finger protein 1)
- XPO1 (exportin 1)
- RIOK3 (RIO kinase 3)
- ATF3 (activating transcription factor 3)
- BLTP3B (bridge-like lipid transfer protein family member 3B)
- KDM3A (lysine demethylase 3A)
- CD109 (CD109 molecule)
- PPM1A (protein phosphatase, Mg2+/Mn2+ dependent 1A)
- RPS20 (ribosomal protein S20)
- RUBCN (rubicon autophagy regulator)
- RAB6A (RAB6A, member RAS oncogene family)
- ZBTB20 (zinc finger and BTB domain containing 20)
- PKM (pyruvate kinase M1/2)
- SPDYA (speedy/RINGO cell cycle regulator family member A)
- ATP2B1 (ATPase plasma membrane Ca2+ transporting 1)
- WEE1 (WEE1 G2 checkpoint kinase)

Decreased expression (100):
- AKAP12 (A-kinase anchoring protein 12)
- ITPR2 (inositol 1,4,5-trisphosphate receptor type 2)
- RAD51B (RAD51 paralog B)
- AFF3 (ALF transcription elongation factor 3)
- AGAP1 (ArfGAP with GTPase domain, ankyrin repeat and PH domain 1)
- ZCCHC7 (zinc finger CCHC-type containing 7)
- TAS2R14 (taste 2 receptor member 14)
- YBX3 (Y-box binding protein 3)
- HMGA2 (high mobility group AT-hook 2)
- DOCK5 (dedicator of cytokinesis 5)
- MCL1 (MCL1 apoptosis regulator, BCL2 family member)
- MTHFD1L (methylenetetrahydrofolate dehydrogenase (NADP+ dependent) 1 like)
- MDGA2 (MAM domain containing glycosylphosphatidylinositol anchor 2)
- THSD4 (thrombospondin type 1 domain containing 4)
- HNRNPA2B1 (heterogeneous nuclear ribonucleoprotein A2/B1)
- SHANK2 (SH3 and multiple ankyrin repeat domains 2)
- PDE4D (phosphodiesterase 4D)
- IMMP2L (inner mitochondrial membrane peptidase subunit 2)
- EXT1 (exostosin glycosyltransferase 1)
- GRAMD1B (GRAM domain containing 1B)
- GPHN (gephyrin)
- RICTOR (RPTOR independent companion of MTOR complex 2)
- VCL (vinculin)
- NABP1 (nucleic acid binding protein 1)
- ASAP1 (ArfGAP with SH3 domain, ankyrin repeat and PH domain 1)
- EIF4G3 (eukaryotic translation initiation factor 4 gamma 3)
- KCNMA1 (potassium calcium-activated channel subfamily M alpha 1)
- KCNQ5 (potassium voltage-gated channel subfamily Q member 5)
- RERE (arginine-glutamic acid dipeptide repeats)
- SMAD3 (SMAD family member 3)
- PPP6R3 (protein phosphatase 6 regulatory subunit 3)
- SMYD3 (SET and MYND domain containing 3)
- PHLDB2 (pleckstrin homology like domain family B member 2)
- LRPPRC (leucine rich pentatricopeptide repeat containing)
- SMURF2 (SMAD specific E3 ubiquitin protein ligase 2)
- NF1 (neurofibromin 1)
- AEBP2 (AE binding protein 2)
- RNF213 (ring finger protein 213)
- HSP90B1 (heat shock protein 90 beta family member 1)
- YAP1 (Yes1 associated transcriptional regulator)
- PITPNC1 (phosphatidylinositol transfer protein cytoplasmic 1)
- ZNF638 (zinc finger protein 638)
- INTS6 (integrator complex subunit 6)
- EGR1 (early growth response 1)
- EGFR (epidermal growth factor receptor)
- ACTN1 (actinin alpha 1)
- SDK1 (sidekick cell adhesion molecule 1)
- MACF1 (microtubule actin crosslinking factor 1)
- PDLIM5 (PDZ and LIM domain 5)
- RBM39 (RNA binding motif protein 39)
- MCTP1 (multiple C2 and transmembrane domain containing 1)
- ATG7 (autophagy related 7)
- SLC2A3 (solute carrier family 2 member 3)
- ITGA2 (integrin subunit alpha 2)
- ZSWIM6 (zinc finger SWIM-type containing 6)
- PTPRN2 (protein tyrosine phosphatase receptor type N2)
- PTPN12 (protein tyrosine phosphatase non-receptor type 12)
- OSMR (oncostatin M receptor)
- PRH1 (proline rich protein HaeIII subfamily 1)
- EXOC4 (exocyst complex component 4)
- PRKCE (protein kinase C epsilon)
- DIAPH2 (diaphanous related formin 2)
- DDX17 (DEAD-box helicase 17)
- SPIDR (scaffold protein involved in DNA repair)
- CDK17 (cyclin dependent kinase 17)
- KTN1 (kinectin 1)
- SAMD4A (sterile alpha motif domain containing 4A)
- NAP1L1 (nucleosome assembly protein 1 like 1)
- FBXO11 (F-box protein 11)
- HNRNPC (heterogeneous nuclear ribonucleoprotein C)
- GBE1 (1,4-alpha-glucan branching enzyme 1)
- ASH1L (ASH1 like histone lysine methyltransferase)
- NCOA7 (nuclear receptor coactivator 7)
- LOXL2 (lysyl oxidase like 2)
- R3HDM2 (R3H domain containing 2)
- SHB (SH2 domain containing adaptor protein B)
- MBD5 (methyl-CpG binding domain protein 5)
- EML4 (EMAP like 4)
- BPTF (bromodomain PHD finger transcription factor)
- STAT1 (signal transducer and activator of transcription 1)
- E2F3 (E2F transcription factor 3)
- HIVEP2 (HIVEP zinc finger 2)
- CSGALNACT1 (chondroitin sulfate N-acetylgalactosaminyltransferase 1)
- PRELID2 (PRELI domain containing 2)
- TANC2 (tetratricopeptide repeat, ankyrin repeat and coiled-coil containing 2)
- ELL2 (elongation factor for RNA polymerase II 2)
- BASP1 (brain abundant membrane attached signal protein 1)
- ZFAND3 (zinc finger AN1-type containing 3)
- USP34 (ubiquitin specific peptidase 34)
- ERRFI1 (ERBB receptor feedback inhibitor 1)
- WDPCP (WD repeat containing planar cell polarity effector)
- TFPI2 (tissue factor pathway inhibitor 2)
- EPAS1 (endothelial PAS domain protein 1)
- SIPA1L1 (signal induced proliferation associated 1 like 1)
- SUPT3H (SPT3 homolog, SAGA and STAGA complex component)
- MKLN1 (muskelin 1)
- PARP14 (poly(ADP-ribose) polymerase family member 14)
- CCNL1 (cyclin L1)
- WDR70 (WD repeat domain 70)
- WNT2B (Wnt family member 2B)
